Gene set: GSE110528 Vehicle-vs-T0901317 Mm Duodenum
Species: Homo sapiens
Database: Enrichr library Diabetes Perturbations GEO 2022
Study: GSE110528
Set type: genes differentially expressed in disease samples or models against controls
Resource: https://appyters.maayanlab.cloud/#/Gene_Expression_T2D_Signatures

Up-regulated or higher (228):
AASS, ABCC9, ACTA2, ACTG2, ADAMTSL3, ADCY5, ADCYAP1R1, ADD2, ADIPOQ, ANGPTL2, APC2, ARHGAP44, ASIC2, ASPN, BCO1, C1QTNF2, C3, CALD1, CAP2, CASQ2, CBLN2, CCDC42, CCDC80, CDC20B, CDH20,
CDH6, CEL, CELA2A, CELA3B, CEND1, CFD, CHRDL1, CHRM2, CHRNA3, CKM, CLDN22, CMTM5, CNN1, COL8A2, COL9A2, COLEC10, CPA1, CPB1, CRTAC1, CRYAB, CTNNA3, CTRB1, CTXN3, CYBRD1, CYP1A1,
DACT3, DES, DLG2, DMPK, DPF1, DPT, DSCAM, EEF1A2, EPHA8, FAIM2, FAM131B, FLNA, FLNC, FMR1NB, FOSB, FRMPD1, FZD2, GAL, GAP43, GAS1, GAS2L2, GDAP1, GDF10, GFAP, GFRA1,
GIPC3, GPC3, GPR149, GPR37L1, GPR85, GREM1, GREM2, HHATL, HOXB13, HP, HSPB1, HSPB2, HSPB6, HSPB8, HTR3A, IGFBP2, IGFBP5, IGFBP6, IRX5, ISM1, JPH2, KCNC2, KCNC4, KCNG1, KCNIP1,
KCNIP2, KCNMA1, KCNN3, KCNQ2, KIF1A, KLHL30, LAMA3, LDHB, LGI2, LMOD1, LONRF2, LRCH2, LRP1B, LRRC10B, LRRN2, MARVELD1, MASP1, MBL2, MRGPRF, MTCL3, MYH11, MYL1, MYL9, MYOCD, NAP1L5,
NCS1, NDN, NELL1, NELL2, NKD1, NKX3-2, NKX6-3, NOS2, NRSN2, NSG2, NT5E, OPTC, OSR1, PCDHAC2, PCDHGA11, PCDHGA2, PCDHGB1, PCP4, PDLIM3, PENK, PGBD5, PGM5, PHOX2A, PHOX2B, PLA2G1B,
PLIN1, PLIN4, PNLIP, POPDC1, PPM1E, PPP2R2B, PRPH, PRRG3, PRSS2, PTN, PTPRT, RAB3B, RBFOX3, RBM24, RCAN2, RETN, RGMA, RGS5, RGS7, RIMS1, RIT2, RNF112, ROBO1, RSPO1, SBSPON,
SCN11A, SCN5A, SERPINA9, SH3BGR, SIX5, SLC10A4, SLC18A3, SLC24A3, SLC2A13, SLC34A2, SLC45A1, SLC5A7, SLC6A17, SLIT3, SMARCA1, SNCA, SNCG, SNTG2, SOBP, SRPX, STMN2, STMN3, SULT4A1, SYNDIG1, SYNGR3,
SYNM, SYNPO2, SYT1, SYT2, SYT4, SYT9, TAGLN, TLX2, TMEFF2, TMEM179, TMEM200C, TMOD1, TNNT2, TNXB, TPM2, TPPP3, TRNP1, TRO, TSPYL5, TTBK1, TTLL6, TWIST1, UCHL1, UGT2A1, VSNL1,
WASF3, WSCD2, ZCCHC12

Down-regulated or lower (140):
TRPM1, MS4A15, SLCO5A1, ATRIP, MADCAM1, ZP2, BLK, PPP1R1C, RGN, CYP2W1, ALX4, FAM151A, GSTA2, HDC, CCDC146, ACACB, GNAT3, ABCA1, CHRNE, GPR26, UNC5D, SPAG6, TNFRSF17, UBAP1L, SOAT1,
TEX12, IQCK, IFITM5, GNMT, SLC22A3, NCALD, PRRG4, RORB, SNAI2, ABCG1, CEACAM16, PKDREJ, ROPN1L, HMGCS2, SREBF1, SLC6A5, CFHR2, SLC34A1, BTBD17, FBN2, CH25H, ACOT1, FGF3, IL9R, GIPR,
ARL13A, BDKRB1, CITED1, GSTM3, IL25, UGT2A2, GSTM2, NKAIN1, ROBO4, KCNJ15, CCR7, SLC47A2, CD19, TBX18, STC1, HSD17B11, ACSL3, CXCR5, DNAH14, FCRLA, TOMT, SAPCD1, CCL7, PIR, GPR150,
DMRTA2, WDR17, DCDC2C, PIK3C2G, TGM5, DMRT3, GSTA1, TREML2, ACOD1, HSD3B2, TMEM182, CHST3, HGD, P2RY13, C8A, EAF2, ACOT2, AGER, TSLP, UGT1A5, PRG4, GSTM1, MEIOB, PAX9, CABP7,
CIART, ADCY10, SMCO1, ZPBP2, MS4A1, ME1, SHROOM4, RIIAD1, ACTC1, SLC13A4, EPHX3, ALDH1A1, G0S2, ST8SIA6, CBR3, NANP, UGT1A9, CACNA1I, CD163L1, GDF9, PRODH2, IL22RA2, BNIPL, SYT8, EPHX1,
GSTA3, CD22, ADPRHL1, MEFV, ACRV1, A3GALT2, CRISP2, PPARA, SH3TC2, MYLIP, TGM4, CLEC4F, ATP13A4, CD28, ZDHHC19
